Organism: Mus musculus
Source: Enrichr library Drug Perturbations from GEO
Set type: genes differentially expressed after treatment with a drug or compound
Resource: http://www.ncbi.nlm.nih.gov/geo/

Up-regulated or higher (213):
1700024P12Rik, 5330406M23Rik, 9530057J20Rik, A330023F24Rik, Actn4, Adcy1, Aldh6a1, Aldoc, Amph, Anapc5, Apod, Apoe, Appl2, Arf3, Arglu1, Atoh8, Atp1b3, Atp5f1b, Atp5mc3, Atp6ap2, Atp6v0c, Atp6v1g2, BC094435, Cadps, Camk1g,
Casp4, Ccdc14, Ccn2, Ccnl2, Cdkn1a, Celsr3, Chchd2, Chgb, Clec2l, Clk1, Clu, Col6a1, Coq2, Cox6a1, Cox8a, Cplx1, Cracdl, Crym, Ctla2a, Ctss, D430019H16Rik, Dctn1, Ddx17, Dgkz, Dmxl2,
Dnajc7, Dner, Dolpp1, Dstn, Dvl1, Dzank1, Edar, Eif5a, Enc1, Eno2, Erdr1x, Fam107a, Fam168b, Fam169a, Fbxl5, Fkbp1a, Fkbp5, Ftx, Gata1, Gja1, Gjb6, Glis1, Gm12508, GM19420, GM19558,
Gm3373, Gm5526, Gm6788, Gm8225, Golm1, Gpm6a, Grina, Hnrnpa2b1, Hnrnpdl, Hnrnph1, Hnrnph2, Hnrnpk, Hpcal4, Htra1, Insyn1, Itpr1, Ivns1abp, Kif5a, Krt78, Lamp5, Laptm4b, Ldhb, LOC100503721, LOC100504952, LOC630855,
Lrrc58, Mat2a, Meg3, Mfsd2a, Miat, Mir124a-1hg, Morf4l1, Morf4l1-ps1, Morf4l2, Mrfap1, Mt1, Mt2, Myl6, Ncdn, Ndfip1, Ndrg2, Nptn, Nptx1, Nrn1, Nrsn1, Ntsr2, Oaz1, Oaz1-ps, Orai3, Oxct1,
Pcdhga10, Pcnp, Pea15a, Pebp1, Pgk1, Phyhd1, Pisd-ps1, Pkia, Pkm, Plin4, Ccn3, Ppia, Ppm1e, Ppp1cc, Prickle2, Prkar1b, Prnp, Psat1, Ptch2, Ptgds, Pxdn, Rab15, Rap1gap2, Rasal1, Rcan2,
Cck, Rnf149, Rnf44, Rpl10, Rpl10a, Rpl11, Rpl14, Rpl18a, Rpl31-ps17, Rpl6, Rpl8, Rplp1, Rps15, Rps16-ps2, Rps2, Rps6-ps2, Rsrp1, Rtn3, Saraf, Scg3, Scg5, Scn4b, Selenop, Serpinb6e, Serpine2,
Sesn1, Sgk1, Slc17a7, Slc2a1, Slc4a10, Snhg11, Snx17, Sparcl1, Sphkap, Srsf5, Srsf6, Stmn1, Stx16, Sult1a1, Sv2b, Tcl1b3, Thra, Trank1, Tsc22d3, Tsc22d4, Tspoap1, Tspyl4, Ttr, Ttyh3, Tuba1b,
Uba1, Ubr5, Unc80, Usp54, Utp14b, Vxn, Wdfy2, Wipf3, Wsb1, Ywhah, Zbtb16, Zbtb18, Zranb2

Down-regulated or lower (387):
1110006E14RIK, 1200007C13Rik, 1700016A09Rik, 1700052M09Rik, 2310047D07Rik, 2810487C13Rik, 3930401B19Rik, 4931402H11Rik, 5830474E16Rik, 6330415B21Rik, 9630010G10Rik, 9930031P18Rik, Aatk, Actb, Acvr2b, Adgrb2, Adgrl1, Adora2a, Afg1l, Ago2, AI593442, Akap5, Alcam, Amer2, Ankrd63,
Ap2a1, Ap2b1, Ap2s1, Aplp1, Arhgap32, Arhgap33, Arhgdia, Arhgef9, Arid1a, Arl6, Arl6ip5, Arln, Arpc2, Arpc3, Arpc5l, Ascc1, Atp1a3, Atp2b1, Atp2b3, Atp5f1e, Atp5pf, AY036118, B3GNT1, B830032F12, Banf1,
Bcl11b, Bcr, Bex1, Brsk1, Bsg, C430002N11Rik, Ca2, Cachd1, Cacng3, Cacng4, Cactin, Cadm4, Caln1, Cd99, Cdc34, Cdc42ep3, Cdh2, Cdiptos, Cdk5r1, Cend1, Cfap36, Cfdp1, Cfl1, Chchd10, Chordc1,
Chrm1, Chst1, Cic, Ckb, Cmtm5, Cnih2, Cntfr, Coa3, Comt, Comtd1, Cox6b1, Csdc2, Ctrb1, Ctxn1, Cwc15, Cx3cl1, Cxxc5, Cygb, Cyp46a1, D5Buc30e, Dad1, Dbp, Dclk3, Ddit4, Depp1,
Dgki, Dlg4, Dlgap3, Dmtn, Dnajb14, Drd1, Drd2, Dtx3, Dusp14, Dusp26, Dynll2, E430010N07Rik, Eeig2, Efnb3, Egr1, Eif4a1, Elovl2, Eml2, Hlf, Erg28, Fabp7, Fam110b, Fam81a, Farp1, Fkbp2,
Flywch1, Foxp1, Rufy3, Gabarap, Gabra4, Gabrb2, Gabrd, Galnt2, Gap43, Gapdh, Garin1b, Gltp, Gm10221, Gm10269, Gm11847, Gm16374, Gm19313, GM20120, Gm2710, Gm3150, Gna11, Gnal, Gnaz, Gnb2, Gng5,
Gpr37, Gpr6, Gpr61, Gprin3, Grik5, Grm3, Grm5, Gsdme, Gsk3b, H2ac23, H2ax, H3f5, Hbb-b1, Hcfc1r1, Hdac5, Hectd1, Hmga1b, Hnrnpul1, Hras, Hsd3b3, Hspe1, Id4, Imp4, Iqsec1, Irs4,
Islr2, Itgb1bp1, Jcad, Junb, Kcnj11, Kcnj4, Kifc2, Klf16, Lgals2, Lingo3, Lmo4, LOC100505062, Lonrf1, Lrrc3b, Lrrc4b, Lrrc4c, Lrrtm2, Lxn, Ly6h, Lynx1, Lypd4, Fez1, Lzts3, Macroh2a1, Man1a,
Man1a2, Map1a, Map7d1, Mapk8ip1, Mapt, Mboat2, Med16, Mid1ip1, Mink1, Mlf2, Mn1, Mpp2, Mrpl16, Mag, Mtch1, Mybpc1, Myo18a, Napb, Ndufa10, Ndufa5, Ndufa6, Ndufa7, Ndufb10, Ndufb7, Ndufc1,
Ndufs3, Ndufv2, Nedd8, Nelfa, Nenf, Neto1, Nfe2l1, Ngef, Nifk, Nnat, Cnp, Nrgn, Ntm, Ogdh, Osbpl8, Pak1ip1, Palm, Paqr4, Pbx3, Pcbp1, Pcdhb21, Pcp4, Pcp4l1, Pdap1, Pde10a,
Pde1b, Pdia3, Peg3, Penk, Pfdn6, Pfn1, Phpt1, Phyhip, Phyhipl, Pin1, Pja2, Pld3, Plp1, Plpp3, Pltp, Podxl2, Pou3f1, Ppp1ca, Ppp1r1b, Ppp1r37, Ppp2r2b, Prkar2b, Prmt1, Prmt5, Prr18,
Prrc2a, Cap1, Psma4, Psmb7, Ptges3, Ptms, R3hdm2, Rab5c, Rabac1, Rabggta, Rarb, Reep2, Resp18, Rgma, Rgs2, Rgs7, Rgs7bp, Rhob, Rian, Rnf11, Rpl27, Rpl28, Rpl32, Rpl35a, Rpl37rt,
Rplp2, Rps11, Rps18-ps6, Rps8, Rraga, Rtl8a, Rtl8c, Rtn1, Rusc2, Rxrg, Sap18b, Scand1, Scn2b, Sdhaf4, Sec61g, Sephs2, Septin4, Sertad4b, Sesn3, Sh3bgrl3, Ski, Slc24a3, Slc25a23, Slc39a11, Slc50a1,
Slirp, Smim45, Snhg8, Snrnp27, Snrpe, Snrpf, Snx3, Sp4, Sparc, Spock2, Sprr2a1, Srebf2, Srm, Ssbp4, Stard10, Stk32c, Susd4, Sv2a, Syndig1l, Tatdn2, Tcf7l1, Tcf7l2, Tecr, Tesc, Tesk1,
Tfg, Timm13, Timm8b, Tle5, Tma7, Tmcc3, Tmem151a, Tmem234, Tmem38b, Tmem59l, Tmod1, Tmsb10, Trf, Trim32, Trim46, Tspan13, Tubb4a, Tusc2, Ube2s, Ubl7, Ubxn2a, Uggt2, Ugt8a, Uqcr11, Uqcrc2,
Vstm2l, Vti1b, Wfikkn1, Wscd2, Xkr6, Ywhab, Ywhaz, Zc3h15, Zfp35, Zfp692, Zfp87, Zrsr2-ps1

Set: morphine 5288826 mouse GSE7762 sample 3489
Study: GSE7762
